# CPC017 MCF7 24H-ag-879-10.0

Organism: Homo sapiens
Source: Enrichr library LINCS L1000 Chem Pert
Set type: genes differentially expressed after treatment with a drug or compound
Resource: https://clue.io/

Up-regulated or higher (97):
ABCA5 ABCA6 ADAMTS7 ADCY2 ADH5 AGO2 AKR1C3 ALDH18A1 ALMS1 AMACR APBB2 APEH APEX1 APOE ARID5A ARID5B ARIH2 ASMTL ASRGL1 ATP6V1C1 BHLHE40 BNC2 BTF3P11 C2CD5 CACNG4
CACNG5 CALM1 CALU CAMK2B CAV2 CCL25 CCL5 CCR9 CDHR1 CEP76 CFH CGGBP1 CLEC4A CRIM1 CRTC1 CRTC3 CRY2 CSF3R CYP2W1 DDX18 DLGAP4 DNAJB4 DPT DTNA EHMT1
EI24 ERAP1 ERLIN1 ESR1 FBXL12 FERRY3 FOXC2 FOXF1 FRMPD1 GJD2 GPC1 GREM2 GRID2 HAVCR1 HDC HSD17B11 ITGA5 ITGA6 ITGA8 ITGAE LDLRAP1 LHCGR LMO4 MAPRE3 MAU2
MBNL1 MLNR MPC1 OR2W1 PMM2 PRKCI PROS1 PTK2B RRP8 SLC25A13 SLC27A3 SMNDC1 SNCA STK10 SYK TMEM106C TRIM13 UBQLN2 USP14 ZNF132 ZNF148 ZWINT

Down-regulated or lower (132):
- CD84 (CD84 molecule)
- ANKHD1 (ankyrin repeat and KH domain containing 1)
- EIF4G1 (eukaryotic translation initiation factor 4 gamma 1)
- FERMT2 (FERM domain containing kindlin 2)
- CENPA (centromere protein A)
- ATP6AP2 (ATPase H+ transporting accessory protein 2)
- KIFBP (kinesin family binding protein)
- ADGRE3 (adhesion G protein-coupled receptor E3)
- CDC16 (cell division cycle 16)
- GPATCH3 (G-patch domain containing 3)
- CASP10 (caspase 10)
- STAT5B (signal transducer and activator of transcription 5B)
- GNB5 (G protein subunit beta 5)
- COL4A6 (collagen type IV alpha 6 chain)
- DNAJC9 (DnaJ heat shock protein family (Hsp40) member C9)
- ARSB (arylsulfatase B)
- SACK1E (scaffolding CK1 anchoring protein E)
- FRAT2 (FRAT regulator of Wnt signaling pathway 2)
- PTK2 (protein tyrosine kinase 2)
- FRAT1 (FRAT regulator of Wnt signaling pathway 1)
- H2BC5 (H2B clustered histone 5)
- DEGS1 (delta 4-desaturase, sphingolipid 1)
- APPBP2 (amyloid beta precursor protein binding protein 2)
- CIB2 (calcium and integrin binding family member 2)
- DCAF16 (DDB1 and CUL4 associated factor 16)
- COL5A1 (collagen type V alpha 1 chain)
- AMH (anti-Mullerian hormone)
- EGFR (epidermal growth factor receptor)
- PTPRC (protein tyrosine phosphatase receptor type C)
- MYL9 (myosin light chain 9)
- ANKRD27 (ankyrin repeat domain 27)
- PAK4 (p21 (RAC1) activated kinase 4)
- HPCA (hippocalcin)
- ANKRD12 (ankyrin repeat domain 12)
- ARHGEF40 (Rho guanine nucleotide exchange factor 40)
- C22orf31 (chromosome 22 open reading frame 31)
- DHRS12 (dehydrogenase/reductase 12)
- IL1B (interleukin 1 beta)
- BTN3A1 (butyrophilin subfamily 3 member A1)
- CD47 (CD47 molecule)
- ZC2HC1C (zinc finger C2HC-type containing 1C)
- CD86 (CD86 molecule)
- AAMP (angio associated migratory cell protein)
- TOR1A (torsin family 1 member A)
- AMD1 (adenosylmethionine decarboxylase 1)
- DUSP3 (dual specificity phosphatase 3)
- HAMP (hepcidin antimicrobial peptide)
- PSME2 (proteasome activator subunit 2)
- ATP8B4 (ATPase phospholipid transporting 8B4 (putative))
- CNOT4 (CCR4-NOT transcription complex subunit 4)
- PEX11A (peroxisomal biogenesis factor 11 alpha)
- ARHGDIB (Rho GDP dissociation inhibitor beta)
- ATP6V0A1 (ATPase H+ transporting V0 subunit a1)
- EED (embryonic ectoderm development)
- PAFAH1B3 (platelet activating factor acetylhydrolase 1b catalytic subunit 3)
- FGF18 (fibroblast growth factor 18)
- ATP5MJ (ATP synthase membrane subunit j)
- GNB3 (G protein subunit beta 3)
- FOLH1 (folate hydrolase 1)
- ADPRM (ADP-ribose/CDP-alcohol diphosphatase, manganese dependent)
- C2CD2 (C2 calcium dependent domain containing 2)
- CCT5 (chaperonin containing TCP1 subunit 5)
- CYP2C9 (cytochrome P450 family 2 subfamily C member 9)
- BACH1 (BTB domain and CNC homolog 1)
- OXCT1 (3-oxoacid CoA-transferase 1)
- GUCA2B (guanylate cyclase activator 2B)
- ACTR5 (actin related protein 5)
- ADAM5 (ADAM metallopeptidase domain 5 (pseudogene))
- GNAS (GNAS complex locus)
- GFI1B (growth factor independent 1B transcriptional repressor)
- BAD (BCL2 associated agonist of cell death)
- GABRG2 (gamma-aminobutyric acid type A receptor subunit gamma2)
- GML (glycosylphosphatidylinositol anchored molecule like)
- TIMM17B (translocase of inner mitochondrial membrane 17B)
- GTF2A1 (general transcription factor IIA subunit 1)
- ADD3 (adducin 3)
- LAGE3 (L antigen family member 3)
- ALOX12 (arachidonate 12-lipoxygenase, 12S type)
- GABPB1 (GA binding protein transcription factor subunit beta 1)
- AANAT (aralkylamine N-acetyltransferase)
- DSN1 (DSN1 component of MIS12 kinetochore complex)
- CES3 (carboxylesterase 3)
- APAF1 (apoptotic peptidase activating factor 1)
- ALAD (aminolevulinate dehydratase)
- ANXA3 (annexin A3)
- GUCY1A2 (guanylate cyclase 1 soluble subunit alpha 2)
- H2BC12 (H2B clustered histone 12)
- DBN1 (drebrin 1)
- FXYD3 (FXYD domain containing ion transport regulator 3)
- MBTPS1 (membrane bound transcription factor peptidase, site 1)
- IKBKE (inhibitor of nuclear factor kappa B kinase subunit epsilon)
- H2BC9 (H2B clustered histone 9)
- ARHGAP26 (Rho GTPase activating protein 26)
- TGFBR2 (transforming growth factor beta receptor 2)
- GRK3 (G protein-coupled receptor kinase 3)
- GAS7 (growth arrest specific 7)
- BCL6 (BCL6 transcription repressor)
- ACOT13 (acyl-CoA thioesterase 13)
- DLX4 (distal-less homeobox 4)
- ATXN2 (ataxin 2)
- DDR1 (discoidin domain receptor tyrosine kinase 1)
- ITIH3 (inter-alpha-trypsin inhibitor heavy chain 3)
- DCAKD (dephospho-CoA kinase domain containing)
- GPX7 (glutathione peroxidase 7)
- PPBP (pro-platelet basic protein)
- DAXX (death domain associated protein)
- ASNS (asparagine synthetase (glutamine-hydrolyzing))
- H2AZ2 (H2A.Z variant histone 2)
- ALOX12B (arachidonate 12-lipoxygenase, 12R type)
- GDF2 (growth differentiation factor 2)
- LSR (lipolysis stimulated lipoprotein receptor)
- ATP6V1D (ATPase H+ transporting V1 subunit D)
- FUT2 (fucosyltransferase 2 (H blood group))
- HOXC4 (homeobox C4)
- APP (amyloid beta precursor protein)
- TRAM2 (translocation associated membrane protein 2)
- FLJ11292
- FCAR (Fc alpha receptor)
- ASB1 (ankyrin repeat and SOCS box containing 1)
- H2AC8 (H2A clustered histone 8)
- BFSP2 (beaded filament structural protein 2)
- FKBP15 (FKBP prolyl isomerase family member 15)
- CDH18 (cadherin 18)
- EIF4EBP1 (eukaryotic translation initiation factor 4E binding protein 1)
- ELMO1 (engulfment and cell motility 1)
- CACNG1 (calcium voltage-gated channel auxiliary subunit gamma 1)
- FUBP1 (far upstream element binding protein 1)
- ADCY1 (adenylate cyclase 1)
- CDKL5 (cyclin dependent kinase like 5)
- ACTB (actin beta)
- ARL1 (ARF like GTPase 1)
- TFDP1 (transcription factor Dp-1)
